MPV17L
Homo sapiens, CM4AI KOLF21J CRISPRi Gene Perturbation Atlas, Harmonizome

Up-regulated genes (218):
TIGD3, TMEM272, CABCOCO1, DNAI2, AANAT, SNTN, MEIS2, LCN15, VKORC1L1, HNRNPLL, TMEM86A, NPAS4, WFDC8, SLC22A6, WNT3A, ITGB7, MUSK, BLNK, UCP3, LGR6, IRF7, MYBPHL, FAM131C, RASL10A, ZBTB16,
PDK4, BTBD19, XPNPEP2, CFAP96, PEX12, C16orf82, CEP44, SCNN1G, FGR, LRRC72, SMIM36, PIRT, NSG2, MYO1B, BCL2L15, POU2AF1, KL, ADH6, ZACN, HCK, ALX1, SPX, APLN, DERPC, CACNG3,
CEP68, ZDHHC11B, CD19, EPHB3, CRIP1, NPC1L1, SLC6A20, ZNF622, LRRC66, CDH10, LY6G6D, CLEC4C, BRDT, CD22, SMLR1, TUBB8, KLF2, NPHS2, DPPA3, IZUMO1, FOXA1, LRTM2, NOL9, RBMXL3, GSG1,
LOXL2, C17orf114, CXCR4, GALR2, GRM8, C6orf89, KCNJ8, FA2H, CKM, PNMA6F, CX3CL1, PRUNE2, TRAPPC6A, ELF4, CACNG2, HAPSTR2, LDHAL6A, GOLGA6D, CPLX3, CCR7, VSIR, AMIGO3, GATA3, PATE2, OR52H1,
ADRA2A, ERAP2, EPN3, NPBWR1, TMEM82, UBE2L5, SYT5, PTH, TCN1, GDF10, INSL6, CHD2, RCOR2, SLC46A2, GPR83, TIMM29, LCN2, SPOCK2, FMO2, SPDYE6, ZNF207, CLDN34, MTMR10, TBC1D10C, PTGER3,
NOTCH4, GPX6, SLC2A4RG, TPPP3, CLEC1B, ARHGAP40, FAM120AOS, MYH3, TMEM215, DGKD, TPPP, LYAR, IRX1, PPP1R3A, MAMLD1, LCN10, TWIST1, ADCY4, ASPG, MLIP, FAM9C, MYOZ1, EBF3, BRICD5, LRRC61,
SPDEF, SNTG1, OTX1, TRIM15, ASCL3, RBP4, OLIG2, MS4A12, NFE2, URAD, SDCBP, CEACAM20, OAZ3, SPMIP9, KCNK10, KLHDC1, KCNA6, TBX10, CDHR4, DOLK, CSF1R, SLC25A34, SOX2, HES2, PIWIL1,
CCDC15, C5AR1, P2RY6, TLR5, TSNAXIP1, HAL, OXTR, GAGE10, THEM5, C9orf57, GCNT3, PGR, TSC22D3, LHX2, HJV, FAM135B, FUT3, CLEC5A, EPS15, SLC47A1, PLEK2, FUT5, MX2, SOWAHB, IZUMO3,
ZNF575, MAPK11, TBC1D3B, STRN4, HLA-DQA1, CRYBB2, CFAP126, DNAH2, SLC23A1, GRIA2, GALP, TBC1D31, GDNF, PKD2L1, RBM46, FBXO34, PPP1R3G, PPP2R3B
